CA-37-NI01_0.1uM
Homo sapiens, Harmonizome dataset NIBR DRUG-seq U2OS MoA Box Gene Expression Profiles

Dose=0.1uM, 6-cyclopropyl-N-[(4,6-dimethyl-2-oxo-1H-pyridin-3-yl)methyl]-1-propan-2-ylpyrazolo[3,4-b]pyridine-4-carboxamide, PRC2/EZH2;EZH2 targeting EZH2 (Novartis, 9269197)

Link: https://pubchem.ncbi.nlm.nih.gov/compound/9269197
Set type: drug perturbation
Association: gene-drug perturbation associations by differential expression of gene following drug perturbation
Measurement: gene expression by RNA-seq

Increased expression (1):
JPT1
